BB-25-NU80_1uM
Homo sapiens, Harmonizome dataset NIBR DRUG-seq U2OS MoA Box Gene Expression Profiles

Dose=1uM, 7-tert-butyl-6-(4-chloro-phenyl)-2-thioxo-2,3-dihydro-1H-pyrido[2,3-d]pyrimidin-4-one, TRPV1 (Vanilloid VR1 Receptor) Antagonists targeting TRPV1 (Novartis, 9950097)

Link: https://pubchem.ncbi.nlm.nih.gov/compound/9950097
Set type: drug perturbation
Association: gene-drug perturbation associations by differential expression of gene following drug perturbation
Measurement: gene expression by RNA-seq

Increased expression (31):
- APRT (adenine phosphoribosyltransferase)
- KRT81 (keratin 81)
- RPL12 (ribosomal protein L12)
- CSNK2B (casein kinase 2 beta)
- TIMM8B (translocase of inner mitochondrial membrane 8 homolog B)
- ROMO1 (reactive oxygen species modulator 1)
- NBEAL1 (neurobeachin like 1)
- NME1 (NME/NM23 nucleoside diphosphate kinase 1)
- BLVRB (biliverdin reductase B)
- TUBB4B (tubulin beta 4B class IVb)
- PSMB6 (proteasome 20S subunit beta 6)
- CFHR1 (complement factor H related 1)
- UBB (ubiquitin B)
- RPL19 (ribosomal protein L19)
- NDUFB9 (NADH:ubiquinone oxidoreductase subunit B9)
- NT5C (5', 3'-nucleotidase, cytosolic)
- SSR4 (signal sequence receptor subunit 4)
- S100A6 (S100 calcium binding protein A6)
- PSMB7 (proteasome 20S subunit beta 7)
- NDUFA3 (NADH:ubiquinone oxidoreductase subunit A3)
- RPL35 (ribosomal protein L35)
- FAU (FAU ubiquitin like and ribosomal protein S30 fusion)
- GSTP1 (glutathione S-transferase pi 1)
- POLR2F (RNA polymerase II, I and III subunit F)
- RPL36 (ribosomal protein L36)
- RPS15 (ribosomal protein S15)
- ANXA2 (annexin A2)
- UBC (ubiquitin C)
- RPS27 (ribosomal protein S27)
- RPS26 (ribosomal protein S26)
- NDUFB11 (NADH:ubiquinone oxidoreductase subunit B11)

Decreased expression (1):
- KLHDC8B (kelch domain containing 8B)
